ZMAT4 SIRNA MCF7 HUMAN GSE79586 RNASEQ UP
Homo sapiens, ChEA3 benchmark signatures

Content: genes that go up after a single transcription factor is knocked out, knocked down or overexpressed (GEO study)

Genes (483):
ABAT, ABCC5, ABCG2, ACSL3, ACTB, ACTR2, ADAM9, ADAR, ADIPOR2, ADNP, AFF4, AGO2, AHNAK, AKAP9, ANKFY1, ANKRD50, ANKRD52, ANXA2, AP1G1, APP, APPBP2, ARF3, ARPC2, ARPP19, ATAD2,
ATP2A2, ATP2A3, ATP2B1, ATP5F1E, ATP6AP1, ATP9A, AVL9, B2M, BAG3, BASP1, BAZ1A, BAZ2A, BCAP31, BCL2L11, BCLAF1, BIRC6, BLTP2, BMPR2, BPTF, BRD2, BRWD1, BZW1, BZW2, CA12, CACNG4,
CALM2, CALR, CAMSAP2, CAND1, CBX3, CCDC47, CCDC6, CCND1, CCT2, CCT6A, CD164, CD24, CD46, CD47, CD59, CD9, CDC42SE1, CDKN1A, CELSR1, CELSR2, CERS2, CFL1, CGN, CHD1, CHD4,
CHD7, CHD8, CLIP1, CLTC, CLU, CNOT1, COX6C, CSDE1, CSE1L, CTNNA1, CTSA, CTSD, CTTN, CXCL12, CYB561, CYP1B1, CYRIB, DCAF7, DCPH1, DDAH1, DDR1, DDX21, DDX3X, DDX46, DDX5,
DDX6, DDX60, DDX60L, DERL1, DHCR7, DHX9, DIAPH1, DICER1, DIO2, DIP2B, DLG5, DNAJA1, DSP, DSTN, DTX3L, DYNC1H1, DYNLL2, ECE1, EFR3A, EIF3B, EIF3C, EIF4A1, EIF4G1, EIF4G2, EIF5,
EIF5A, ELOVL5, ENAH, ERMP1, ETFA, FAM234B, FKBP1A, FLNB, FRK, FTH1, FUS, FZR1, G3BP2, G6PD, GALNT6, GDI2, GFPT1, GHITM, GMFB, GMPS, GNA13, GNAS, GNS, GOLGA4, GOLGB1,
GPD2, GPRC5A, GREB1, GRINA, GSE1, GSPT1, GTF2I, H1-0, H2BC12, H3-3B, H4C15, HECTD1, HELZ2, HERC6, HIF1A, HLA-C, HMGCS1, HNRNPA2B1, HNRNPAB, HNRNPD, HNRNPDL, HNRNPH1, HNRNPK, HNRNPL, HNRNPU,
HSPA4, HSPA5, HSPA8, HSPA9, HSPB1, HUWE1, IDI1, IDS, IER3, IFI27, IFI6, IFIH1, IFIT1, IFIT5, IFITM1, IFITM3, IGF1R, IGF2R, IGSF3, INSIG1, IRF9, IRS1, ISG15, ITGAV, ITGB1,
ITM2B, JAK1, JPT1, KCNK2, KCTD3, KDM2A, KDM5B, KIF1C, KIF5B, KLC1, KMT2A, KMT2C, KMT2D, KPNA1, KPNA2, KPNB1, KRT18, KRT19, KRT8, KRT80, KTN1, KYNU, L1CAM, LAMP1, LAMP2,
LCOR, LDLR, LGALS3BP, LRPPRC, LRRC59, LY6E, LYPD3, MACROH2A1, MAL2, MAPRE1, MARCHF6, MCFD2, MCL1, MCM4, MED13, MED13L, MGAT4A, MKI67, MORF4L1, MORF4L2, MRPL36, MT-ATP8, MT-CO2, MT-CO3, MT-CYB,
MT-ND3, MTRNR2L1, MTRNR2L12, MTRNR2L8, MYH9, MYL12B, MYLIP, MYO1B, MYO6, MYOF, NAA50, NBPF14, NBPF19, NCOA3, NDUFB4, NECTIN2, NELFCD, NF1, NHERF1, NME1-NME2, NOL11, NOMO1, NOMO2, NOMO3, NPM1,
NQO1, NRAS, NRBP1, NRCAM, NSD1, NSUN2, NUCLEOLIN, NUFIP2, OAS1, OAS3, OAZ1, OGFR, P4HB, PAK2, PAPOLA, PAPSS2, PARD6B, PARP10, PARP12, PARP14, PARP9, PCBP1, PCNA, PDCD4, PDIA3,
PDIA6, PFN1, PGAM4, PICALM, PIEZO1, PIK3R1, PIP4K2C, PIP5K1A, PKM, PLEC, PLSCR1, PNPT1, POLR2A, PPIA, PPM1D, PPP1R15B, PPP4R3A, PPT1, PRDX1, PRDX3, PRKDC, PRLR, PRPF8, PRRC2C, PSMD12,
PSMD6, PSME1, PSME2, PSME4, PTK2, PTP4A1, PTPRK, PURB, RAB14, RAD23B, RANBP2, RAP2C, RBM25, RDX, REEP5, RHOB, RIGI, RNF11, RNF114, RNF213, RPN1, RPS29, RPS6KB1, RRBP1, RRM2,
RTN4, S100A10, S100A11, S1PR3, SAMD9, SAMHD1, SCARB2, SCCPDH, SEC16A, SEC23A, SEC61A1, SEMA3C, SEPHS2, SERF2, SERPINA3, SERPINA5, SF3B1, SF3B2, SFPQ, SFXN1, SH3BP5, SHISA5, SKP1, SLC22A5, SLC39A9,
SLC3A2, SLC5A6, SLC6A14, SLC7A2, SLC7A5, SMARCD2, SMC4, SMG1, SON, SORT1, SP100, SP110, SPINT1, SPOPL, SPTAN1, SPTSSA, SPTSSB, SQLE, SQSTM1, SREBF1, SRGAP1, SRRM2, SRSF1, SRSF2, SRSF3,
SSR1, ST3GAL1, STARD10, STAT1, STC1, STOM, SUCO, SULF2, SUPT6H, SYNCRIP, SYNE2, SYNPO2, SYPL1, SYTL2, TACC1, TANC2, TAPBP, TASOR2, TBC1D9, TCP1, TENT5A, TFPI, TFRC, TLK2, TM9SF3,
TMBIM6, TMED2, TMED9, TMEM132A, TMEM245, TMEM64, TMOD3, TMSB4X, TMTC3, TNPO1, TNRC6A, TOB1, TOP1, TPD52, TPD52L1, TRAM1, TRIM25, TRIM33, TRIM37, TRIM56, TRIP12, TRPS1, TUBB2A, TWF1, TXNRD1,
UBA52, UBC, UBE2D3, UBE2V1, UBE2Z, UBE3C, UBQLN1, UBR3, UBR4, UBR5, UGCG, USP14, USP34, USP7, USP9X, UTP20, VDAC1, VMP1, WASHC4, WASHC5, WNK1, WWP1, XBP1P1, XPO1, XRCC5,
XRCC6, YTHDF3, YWHAB, YWHAG, YWHAZ, ZC3H11A, ZC3HAV1, ZNFX1
